Perturbed factor: TP63 (DataSet_01_197)
Species: Homo sapiens
Database: KnockTF
Method: differential expression after knockdown or knockout of a transcription factor or cofactor; direction is not given

Most changed genes, in the source's order (500):
SLC5A12 NUP54 FGF9 COL11A1 THSD7B DNAH11 KLHL1 COX8C BEND6 MIR17HG SCN9A C8orf34 GNL3 PAK3 CLDN18 LMOD3 SLITRK1 RAD21L1 MRPS31 PHLDA2 RNF182 VWA5B2 MDGA2 TMEM273 ARAF
NLRP7 ZFAND6 TPRG1 PLCZ1 RRN3P2 LRRN1 SLA2 BLVRA KDM6A PRORSD1P NKAIN2 PABPC4L ANGPTL3 ARID4A ZNF837 KRTAP3-1 SLC22A7 C2orf80 CRISPLD1 DACH1 NFIB TAFA4 ERMN EID3 USP7
FAS-AS1 ABCC13 NALF1 TTLL2 PPP1R14A TMEM132E KHDC1 PXDNL KLHL17 SLC35F4 OSR1 NRDC NCKAP5 LOC643733 MSRB2 IL6R CYP4X1 MGP C10orf62 GALNTL5 SNX2 DYNLRB2 CCDC90B RCC1L PDZD9
FAM24A GRTP1 HHLA2 VWC2 RBM20 KCNE1 SFTA1P ATP13A5 ZFYVE16 LOC100268168 ABCA5 SRARP MRPL45P2 RPL36A CTTNBP2 C11orf87 TBXAS1 GPM6A CLEC12B EPHA5 LOC257396 RPS14 ZNF383 HS3ST6 NPY6RP
SPATC1 CDC42BPA AICDA ZYG11A COPB2 H6PD ASCL2 KMT5C FAM78B CTHRC1 HMCN1 PDE9A ZNF649 RAB4B MEX3D TIGIT C14orf132 CEP68 C1QTNF7 UROS SHANK2 ZBTB12 TEX15 ZNF175 FBXO24
FITM1 RNF215 VPS8 MED12L CUL1 SOST HS3ST3B1 LOC440117 PPP2R3C RNF183 RCOR1 CPD NUP43 SYCP3 STK32C NPC1 PUM2 IL31RA GRAMD1A FAM167B TIMM13 EIF3H LOC154761 B4GALT3 HSF5
CLECL1 HEPACAM2 TNNI3K MUC4 DPP10 CNTN5 PROX2 GPR15LG ACTL9 SCRT1 MEX3B FADS2 ERG SCARNA17 PPP4R4 TMEM196 CASC2 IYD ZNF160 SMC5 FBXW8 P2RX7 HNMT CAVIN2 RANBP17
IBSP CAPZA3 EIF4ENIF1 NOTCH1 SYT4 ADAM30 CHORDC1 MKX PCNP BUD23 CLEC7A TSSK4 SPIB RRN3P3 TP53TG5 GCC2 RETNLB IGSF6 PKIA CLNK PDZD2 KLHDC10 CBLC PIP4P2 PHKA1
CACNA2D4 SUN1 PPDPFL SPMIP6 TDRD6 GMIP SNX8 SLC16A11 OTUB2 EFHB GIMAP6 DMRTB1 MIPOL1 TTC7B GPN2 PRSS35 TMEM98 ITPR3 KRTAP4-12 BTBD19 TNFRSF10D DYDC2 ZNF814 ZMYND15 OTX1
MEIS3 TMEM156 PCYT1B PSMA8 FDX1 LOC100132891 LGI4 ARMC3 CDRT15 FAM3C RSAD2 KCNK4 ATCAY MYPN CYP4F22 SIX3 S1PR5 GIPC3 CLSTN2 CLPB SEMA4B LCN12 SMOC1 DUSP23 VAT1L
TCEAL7 ETV7 ANO7 CCDC78 PWWP3B COPS8 RIN2 ABCC9 REV3L MOXD1 CCDC107 CLDN11 FANCC KCNE3 TIFAB ATAD3C TCF24 COXFA4L3 VXN GOLT1A STARD9 CD37 KCNA2 CLDN6 DPPA5
LAYN AUTS2 ADARB2 CARD11 TPM1 ACSL6 SHISA9 ZNF701 LRRK2 CFAP58 PPFIA2 RBP1 SPG7 LLGL1 DCDC2B DYRK1A RNF32 MTMR7 UTP6 TRDN KRT71 MAPK15 C1QTNF12 CCDC24 RRBP1
NYX MYADML2 CSTB CRACD IFT81 ESYT3 TBX5 MICAL2 FERMT3 IFNK C1QTNF4 PRR5L ABCC6P1 OTUD7A SLC13A2 AGPAT5 MCRIP1 PTPN4 GPC6 LOC100505478 MAP1LC3B2 B3GNT1 GIMAP7 TMEM44 CPA5
GPR82 MIXL1 BTF3 EPHA6 OIT3 CLTC F5 ZNF616 SYCP2 PIGR ATG4C IGFN1 AMBRA1 NFYC EGLN2 MTUS1 NSMCE4A WFDC5 DYNC2LI1 LYZL1 WDR44 TOX3 AIFM3 ITGA1 RFC3
GALNT10 CD36 PTGER1 CBARP ARL9 ATP8A2 FGF12 CLIP3 SCUBE1 PRDM16 TOP1MT ENOX2 SLC6A5 TRARG1 PHF11 F2RL2 SHD GBA3 SLC22A8 CFC1 PPP1R2 CNTN1 RP1 OGN HBM
ATAT1 OBP2B FEZF2 KIF2B C21orf58 DBIL5P TMEM144 LYSMD4 RHOU ELMOD3 SORBS1 NUCB2 A1BG-AS1 ZNF7 CMTM1 TMEM267 HES2 NOL4 ISM1 CNIH3 IL22RA2 PLCL1 C17orf67 ROS1 GPR173
GPR85 MAP1B TRIM2 SNORD114-3 LYRM4 PHLDB3 KLRG2 PIGX CYBRD1 HMX2 KCNAB1 C16orf89 EPN1 NEU4 PYDC1 RTL5 SLC23A1 LRP3 ARHGAP36 TLR10 SNRPE ECRG4 KCNS2 OSM DCLK3
CSMD1 AHDC1 FBRS SAXO1 CACNG7 TSC22D2 KRT222 RFX4 PDCL2 ACMSD CDK9 DYNLT2 FABP4 TIMP2 EYS PDK4 VASN ANGPTL6 ZNF696 TMEM91 GALP CIMIP6 SPOCD1 PROK1 LOC730102
STON1 ISL2 LOC148696 RIPK4 PHKG1 PRIMA1 METTL6 HAS3 UBE2G2 ATP6V1G3 ACRBP DAPK3 XG KCNJ6 LRRC34 SPRN SNHG10 TNFSF15 RBFOX1 SEL1L2 TMEM62 BORCS5 ARRDC3 HDAC7 ARHGAP42
VCPIP1 ARHGAP20 NR2C1 MAP6D1 LOC646903 GLRX3 SOCS3 RPA1 DPY19L2 C20orf96 GRIN2A ZC3H11D LOC440173 SMAD1 GALK1 INTS9 GJA5 BBS7 S100A7A PARS2 HSPA1L PAK6-AS1 DKK3 GHDC H2BC1
